Organism: Homo sapiens
Source: Harmonizome dataset Tahoe Therapeutics Tahoe 100M Perturbation Atlas
Set type: drug perturbation
Association: gene-drug perturbation associations by differential expression of gene following drug perturbation
Measurement: gene expression by RNA-seq

Increased expression (100):
VIM SEMA3A PDE4D SCD HMGA2 GAPDH HSP90AB1 PCDH7 RPS3 MYL12A DCBLD2 AREG RPS12 RPL37A RACK1 ZSWIM6 RPS8 ERC1 STARD4 TFPI HSP90AA1 HSP90B1 RPS29 RPL12 EHBP1
EIF1 RPL31 HDAC9 ANKRD12 NPM1 ZNF804A NFAT5 RPL19 RPS2 ASPH RPS23 JMJD1C BIRC2 INTS6 FGFR1 OSBPL8 YAP1 RPL4 MMP12 RPL36 IPO7 RPL37 ITGB1 PDE4B NAP1L1
SEMA3C EEF2 MPG MYPN ENO1 RPL13A PDK4 RIMS2 RPS27A SNCA RPL26 PTP4A2 DNAH14 NRXN3 RPS19 CANX VMP1 EIF3A FNIP1 DENND5A DST TTC3 RPL10A UHMK1 RPS14
RPS17 SETD5 ANKRD28 RPL27 GOLGB1 RPS27 CTNNA1 CDK6 LOC102724023 CEP112 SLC25A3 ACTG1 PCLO RPS25 MARCHF4 CDH12 MSRB3 PDIA6 NIPBL S100A11 P4HB ANK2 CLTC FEZ2 RPS10

Decreased expression (100):
- SMC4 (structural maintenance of chromosomes 4)
- TMSB10 (thymosin beta 10)
- HNRNPA2B1 (heterogeneous nuclear ribonucleoprotein A2/B1)
- NLGN1 (neuroligin 1)
- PTMA (prothymosin alpha)
- HMGA1 (high mobility group AT-hook 1)
- SLC2A3 (solute carrier family 2 member 3)
- TUBA1B (tubulin alpha 1b)
- TOP2A (DNA topoisomerase II alpha)
- MKI67 (marker of proliferation Ki-67)
- PFN1 (profilin 1)
- CENPF (centromere protein F)
- CBX3 (chromobox 3)
- EGR1 (early growth response 1)
- ZBTB20 (zinc finger and BTB domain containing 20)
- YBX3 (Y-box binding protein 3)
- ROBO2 (roundabout guidance receptor 2)
- NUCKS1 (nuclear casein kinase and cyclin dependent kinase substrate 1)
- PTMS (parathymosin)
- RRM2 (ribonucleotide reductase regulatory subunit M2)
- ERO1A (endoplasmic reticulum oxidoreductase 1 alpha)
- CALM2 (calmodulin 2)
- PRKDC (protein kinase, DNA-activated, catalytic subunit)
- DDX46 (DEAD-box helicase 46)
- GCG (glucagon)
- KPNB1 (karyopherin subunit beta 1)
- CCT6A (chaperonin containing TCP1 subunit 6A)
- XPO1 (exportin 1)
- FUS (FUS DNA/RNA binding protein)
- POTEF (POTE ankyrin domain family member F)
- TPX2 (TPX2 microtubule nucleation factor)
- HNRNPD (heterogeneous nuclear ribonucleoprotein D)
- YBX1 (Y-box binding protein 1)
- KIF18B (kinesin family member 18B)
- PHLDA1 (pleckstrin homology like domain family A member 1)
- RPS21 (ribosomal protein S21)
- TM4SF1 (transmembrane 4 L six family member 1)
- RPS24 (ribosomal protein S24)
- PPDPF (pancreatic progenitor cell differentiation and proliferation factor)
- SMARCC1 (SWI/SNF related BAF chromatin remodeling complex subunit C1)
- NCAPD2 (non-SMC condensin I complex subunit D2)
- TRA2B (transformer 2 beta homolog)
- MDM2 (MDM2 proto-oncogene)
- ZNF207 (zinc finger protein 207)
- STIL (STIL centriolar assembly protein)
- DIAPH3 (diaphanous related formin 3)
- SMURF2 (SMAD specific E3 ubiquitin protein ligase 2)
- RBMX (RNA binding motif protein X-linked)
- PRR11 (proline rich 11)
- ECT2 (epithelial cell transforming 2)
- RPL35A (ribosomal protein L35a)
- CENPE (centromere protein E)
- GABARAPL1 (GABA type A receptor associated protein like 1)
- NSD2 (nuclear receptor binding SET domain protein 2)
- G3BP1 (G3BP stress granule assembly factor 1)
- DEK (DEK proto-oncogene)
- RSRC1 (arginine and serine rich coiled-coil 1)
- NR5A2 (nuclear receptor subfamily 5 group A member 2)
- TSPAN5 (tetraspanin 5)
- ATAD2 (ATPase family AAA domain containing 2)
- MSH2 (mutS homolog 2)
- EIF4A2 (eukaryotic translation initiation factor 4A2)
- EIF4G1 (eukaryotic translation initiation factor 4 gamma 1)
- HMGB1 (high mobility group box 1)
- PA2G4 (proliferation-associated 2G4)
- OLR1 (oxidized low density lipoprotein receptor 1)
- UBE2K (ubiquitin conjugating enzyme E2 K)
- EDN1 (endothelin 1)
- CEP192 (centrosomal protein 192)
- HNRNPU (heterogeneous nuclear ribonucleoprotein U)
- SRSF3 (serine and arginine rich splicing factor 3)
- TUBA1C (tubulin alpha 1c)
- PNN (pinin, desmosome associated protein)
- CNRIP1 (cannabinoid receptor interacting protein 1)
- MIS18BP1 (MIS18 binding protein 1)
- MATR3 (matrin 3)
- TUBB (tubulin beta class I)
- LMO7 (LIM domain 7)
- AKT3 (AKT serine/threonine kinase 3)
- FANCL (FA complementation group L)
- GRB2 (growth factor receptor bound protein 2)
- FAM169A (family with sequence similarity 169 member A)
- FAF1 (Fas associated factor 1)
- USP1 (ubiquitin specific peptidase 1)
- ASPM (assembly factor for spindle microtubules)
- AHCY (adenosylhomocysteinase)
- TUBB4B (tubulin beta 4B class IVb)
- SYNE2 (spectrin repeat containing nuclear envelope protein 2)
- RBM39 (RNA binding motif protein 39)
- SFPQ (splicing factor proline and glutamine rich)
- NDUFV2 (NADH:ubiquinone oxidoreductase core subunit V2)
- NDST4 (N-deacetylase and N-sulfotransferase 4)
- NDC80 (NDC80 kinetochore complex component)
- KIF5B (kinesin family member 5B)
- RAD51B (RAD51 paralog B)
- CAPNS1 (calpain small subunit 1)
- CNOT2 (CCR4-NOT transcription complex subunit 2)
- NUP58 (nucleoporin 58)
- HSPA9 (heat shock protein family A (Hsp70) member 9)
- ARF4 (ARF GTPase 4)

Set: Belzutifan_A-427
Belzutifan perturbation in A-427 cell line (Tahoe Therapeutics)
